Organism: Homo sapiens
Source: Enrichr library LINCS L1000 Chem Pert
Set type: genes differentially expressed after treatment with a drug or compound
Resource: https://clue.io/

Up-regulated or higher (34):
IFITM1, SERPINE2, CLU, MGP, LDOC1, SELENBP1, CFB, MGLL, GADD45B, PAPSS2, ASS1, STEAP3, ASRGL1, GPX3, ACOX2, HMOX1, POSTN, PLS3, PLCB4, INSIG1, MT1G, PCK1, MT1H, SRPX, RARRES1,
NR4A2, CHAC1, MUC5B, DDIT4, CDKN1A, LTF, ATP1A2, FOSB, LTBP1

Down-regulated or lower (19):
MEIS2, DST, MYH10, SCUBE2, CADM1, TWIST1, RNF128, EIF5A, HOXA10, ALCAM, MME, CLDN4, MMP7, DHRS7, CAST, IGF1R, ARID5B, AKAP13, GATA3

Gene list: LJP006 LNCAP 3H-XMD11-85H-10
